# CRCGN013_HEPG2_24H:H03

Organism: Homo sapiens
Source: Harmonizome dataset Carcinogenome Chemical Perturbation Carcinogenicity Signatures
Set type: small molecule perturbation
Association: gene-small molecule perturbation associations by differential expression of gene following small molecule perturbation
Measurement: gene expression by L1000 assay

methacrylonitrile 10.45 um perturbation at 24 h in HEPG2 (Carcinogenome)

Increased expression (12):
- LCN2 (lipocalin 2)
- PPARG (peroxisome proliferator activated receptor gamma)
- ABCC5 (ATP binding cassette subfamily C member 5)
- CHN1 (chimerin 1)
- DIPK1A (divergent protein kinase domain 1A)
- RAB11FIP1 (RAB11 family interacting protein 1)
- LOC122526780 (uncharacterized LOC122526780)
- SSBP2 (single stranded DNA binding protein 2)
- KLHL9 (kelch like family member 9)
- EGF (epidermal growth factor)
- TOPBP1 (DNA topoisomerase II binding protein 1)
- PSMD10 (proteasome 26S subunit, non-ATPase 10)

Decreased expression (21):
- IARS2 (isoleucyl-tRNA synthetase 2, mitochondrial)
- LAP3 (leucine aminopeptidase 3)
- VAT1 (vesicle amine transport 1)
- ABL1 (ABL proto-oncogene 1, non-receptor tyrosine kinase)
- HSD17B11 (hydroxysteroid 17-beta dehydrogenase 11)
- ADI1 (acireductone dioxygenase 1)
- DNAJA3 (DnaJ heat shock protein family (Hsp40) member A3)
- TRAP1 (TNF receptor associated protein 1)
- ST6GALNAC2 (ST6 N-acetylgalactosaminide alpha-2,6-sialyltransferase 2)
- GNAS (GNAS complex locus)
- CD58 (CD58 molecule)
- NRIP1 (nuclear receptor interacting protein 1)
- TLR4 (toll like receptor 4)
- OXA1L (OXA1L mitochondrial inner membrane insertase)
- SNX11 (sorting nexin 11)
- TEX10 (testis expressed 10)
- CCNB1 (cyclin B1)
- TCERG1 (transcription elongation regulator 1)
- TRIM25 (tripartite motif containing 25)
- TUT7 (terminal uridylyl transferase 7)
- ATP6V1D (ATPase H+ transporting V1 subunit D)
